TRNT1
Homo sapiens, CM4AI KOLF21J CRISPRi Gene Perturbation Atlas, Harmonizome

Up-regulated genes (290):
DUSP13B ID1 TLL1 RHBG RERG OR14A2 ZNF784 GBA1 ZNF343 SPATA20 SLC11A1 FAM171A1 NUAK2 SNAI3 IQCF1 ILDR2 GIPC2 ANKRD44 CDKN2D GDA PIM1 PIGL SOX10 ACTA1 TMEM204
PTTG1IP RBP5 RBFOX3 RAMAC ZNF605 SMN1 UGP2 C1orf167 PTAFR FAM151B GJC3 SOX21 SVOPL SHC2 HAUS4 WBP2 CD101 TFPI SOAT1 BARX1 CGRRF1 SHOC1 LRRC19 STC2 ATP10A
CFAP141 MICAL2 TUBB1 OVCH2 PHETA1 RND1 CMKLR2 TMEM278 RPL13 MINDY4B SAMD14 COL7A1 RGS7BP ZNF114 SLC7A7 PTH2R KCP SH2D7 ABCA4 GPR87 MFSD6L FANK1 CA3 ZFP36 ATRAID
VSIG1 ANPEP DDX43 RPL7A DRAM1 CDH13 KCNE3 NQO1 IL1RAPL2 SLC43A1 CXCL1 B3GLCT GLRB PSMB2 ARHGEF38 SOS2 ACCS H2AC25 CTSO ENTPD8 ZNF488 POU3F4 HLA-DQB1 FAM193A LTAP1
ZNF688 LHFPL4 SOWAHD PLXDC1 RTN3 ENOPH1 SYNDIG1L INTS5 WASHC1 FHIP2B SYT10 LGR6 TMEM86B CACNG4 GRIN3B C11orf96 FSBP TGFB3 HID1 BTN2A1 GLRA3 IFT70A PRIMA1 FAM217A IER3
C16orf54 EFNB3 GNAS IL17C DUSP5 MADCAM1 ACOT1 SCN1A ANKLE1 BCO2 FAM162B FGF2 HS3ST1 SCN4A AUH PKP2 WDR81 GABRG2 NSFL1C KLHL17 DYDC2 ELMOD1 KRABD3 RERGL ARRDC3
SH3GL3 FOXN4 KCNQ4 TBX6 RPS13 CCDC68 LZTR1 EML5 ERAL1 KLHL11 HTR1B ACP5 C12orf43 VWC2L RDH5 FTL SNX22 MROH9 SLC22A9 TTC38 RNASEH1 YBX1 ALDH1A2 MAPK12 MYO1H
SCUBE2 CACNA2D4 SPATS2L TFCP2L1 TBPL2 B3GNT9 HHIPL1 CDH23 VWC2 YPEL5 RPS27A CD164L2 SNORC RAMP3 SAMD10 ADGRL4 SLC27A2 RPL37 ADPRM NYX ANKRD37 NEGR1 TPT1 MATN3 C22orf23
MRGPRF CACNB3 OSR1 ZNF536 PANK4 KCNK17 MROH5 FAM24B XBP1 FBXO27 ANAPC2 PRR14 TEKTIP1 GSG1 USP40 GPR12 IGSF6 RPS6KA4 RPLP1 ZHX1 PCDHGB7 RPL5 NUDCD2 CIMIP5 BSDC1
KHDC1L ADRB2 GLB1L2 ZFP90 AMOT ST3GAL5 EDN1 SLITRK4 CCDC154 CDADC1 HCRT EIF5 TRAPPC3L FGFR4 RAG2 HSPA9 NUTM2G ARHGAP9 AGMAT CCDC178 RUMY1 TMEM234 ZNF333 ZNF837 MFNG
PAQR4 S1PR1 NRIP2 SPOCK2 LRRC37A MYRF PNCK IGFBP3 PKN2 RELT VAMP5 WSCD2 DHFR2 USP27X GOLT1A MYPOP KIAA0825 SLC52A3 GIGYF2 BTNL9 ASPDH HHAT PDGFRL P2RY12 SYCP1
RPL3 GTF2A1L HTR1D ZNF843 ABCA2 OXSR1 ZNF414 PM20D1 ARL14EPL NAT1 DNAH5 KRTAP5-11 AP4M1 HIP1R MPRIP
